Organism: Homo sapiens
Source: Enrichr library LINCS L1000 Chem Pert
Set type: genes differentially expressed after treatment with a drug or compound
Resource: https://clue.io/

Up-regulated or higher (33):
- ABCA4 (ATP binding cassette subfamily A member 4)
- AHCYL2 (adenosylhomocysteinase like 2)
- AKT3 (AKT serine/threonine kinase 3)
- APIP (APAF1 interacting protein)
- ARHGAP12 (Rho GTPase activating protein 12)
- ARHGAP32 (Rho GTPase activating protein 32)
- ARL3 (ARF like GTPase 3)
- ATP6V0E1 (ATPase H+ transporting V0 subunit e1)
- BNC2 (basonuclin zinc finger protein 2)
- CCDC30 (coiled-coil domain containing 30)
- CCKBR (cholecystokinin B receptor)
- CCL5 (C-C motif chemokine ligand 5)
- CLEC7A (C-type lectin domain containing 7A)
- EHMT1 (euchromatic histone lysine methyltransferase 1)
- GJD2 (gap junction protein delta 2)
- HBB (hemoglobin subunit beta)
- INTS3 (integrator complex subunit 3)
- KCNQ1 (potassium voltage-gated channel subfamily Q member 1)
- KRAS (KRas proto-oncogene, GTPase)
- NPHP4 (nephrocystin 4)
- NPR1 (natriuretic peptide receptor 1)
- OGFRL1 (opioid growth factor receptor like 1)
- PAGR1 (PAXIP1 associated glutamate rich protein 1)
- PDE4DIP (phosphodiesterase 4D interacting protein)
- PPP1R14B (protein phosphatase 1 regulatory inhibitor subunit 14B)
- PROS1 (protein S)
- PRR14 (proline rich 14)
- RAC2 (Rac family small GTPase 2)
- RECK (reversion inducing cysteine rich protein with kazal motifs)
- SMNDC1 (survival motor neuron domain containing 1)
- TP53BP1 (tumor protein p53 binding protein 1)
- TRIM13 (tripartite motif containing 13)
- USP14 (ubiquitin specific peptidase 14)

Down-regulated or lower (17):
SMC4, NOSIP, ZNHIT2, FAM163A, ASGR2, GOLGB1, AKR1C1, ZNF79, ZNHIT3, TSPAN6, ZNHIT6, ZSCAN12, APOD, APOC4, ANO10, ZNF783, ZNF787

Gene list: CPC014 MCF7 6H-BRD-K05593511-10.0
